BG-1019
Homo sapiens, Enrichr library LINCS L1000 Chem Pert Consensus Sigs

Set type: genes differentially expressed after treatment with a drug or compound
Resource: https://maayanlab.cloud/sigcom-lincs/#/Download

Up-regulated or higher (247):
ADAMTS1, ADD3, AGT, AKAP1, ALOX5, ALOX5AP, ANK2, ASCL1, ASPH, ATOX1, ATP2A3, BASP1, BICD2, BTG2, BUB1, BUB1B, CA12, CALB1, CALCA, CALML3, CAST, CCL20, CCN3, CCNB2, CD27,
CD74, CEMIP2, CENPU, CEP57, CFH, CFI, CHN1, CIAO3, CKS2, CLCA2, CLIC4, CLNS1A, CNN1, COL9A2, COQ8A, CRKL, CRYAB, CRYBG1, CSRP1, CSTA, CTSH, CXCL13, CXCL14, CXCL9, DENND1B,
DIPK1A, DIRAS3, DPEP1, DSC2, DSG3, DYNC1I1, ECT2, EDNRB, ELANE, ENAH, ENO2, EXOSC4, F12, F3, FABP6, FAIM2, FAM168B, FBXO28, FGF13, FXR1, GALNT2, GALNT3, GATM, GGCT, GGT1,
GINS1, GMNN, GNA11, GOLGA8A, GPNMB, GPRC5B, GRB7, GSPT2, GSTP1, GSTT1, GTPBP8, HECA, HEPH, HLA-DRA, HNMT, HOXB7, HSPA14, HSPA2, ICA1, IDO1, IKZF1, IL6, IRS1, IVL, KANK1,
KCNS3, KIAA0930, KIF14, KLF11, KLK11, KLK12, KLK13, KMO, KRAS, KRT13, KRT81, LMOD1, LSM8, LSS, LTBP1, MAP3K5, MAPK13, MATN2, MELK, MID1IP1, MKNK1, MLEC, MSRB1, MTA1, NACC2,
NAV2, NCK2, NDRG1, NFKBIB, NME4, NRN1, NSA2, NSG1, NUP85, NVL, NXT1, OBSL1, ORMDL2, PAN2, PANK2, PARP2, PARP8, PCGF3, PCP4, PCSK1, PEX5, PFKFB3, PFKP, PI3, PIGG,
PIK3CA, PKP1, PLA2G4A, PLCB1, PLN, PMM2, POLR2I, PRC1, PRKCA, PSMB9, PTGDS, PTHLH, QDPR, RFC4, RHCG, RNASE3, RNF128, RNH1, S100A3, S100A7, S100A8, S100A9, SAC3D1, SCD, SCG5,
SCGB1D2, SCGB2A2, SEMA5A, SERINC5, SERPINA3, SERPINB5, SERPINE2, SERPINF1, SHB, SLC1A1, SLC2A5, SLC3A1, SLC75A1, SLC7A1, SMARCA1, SMCO4, SNRNP25, SNX7, SOD3, SORL1, SPIB, SPINK1, SPOCK1, SPRR1A, SPRR1B,
SPRR2B, SPRR3, STAG3, STAR, STUB1, SYBU, SYNM, TACC3, TACSTD2, TAF10, TBCB, TCEAL9, TCL1A, TENT4A, TENT5A, TEX2, THAP10, TIMELESS, TK1, TMEM134, TMEM176A, TMPRSS11E, TNFAIP6, TNIP2, TP63,
TPD52L1, TPM2, TPSAB1, TPSB2, TRAF3IP2, TRIM14, TRIM2, TSPYL5, TXNDC9, UCHL1, UCP2, USP6NL, VLDLR, VSNL1, WASF2, WBP2, WDR37, WSB2, ZBTB18, ZMYM2, ZNF395, ZWINT

Down-regulated or lower (244):
ABCG1, ACAT2, ACP2, ACP5, AGR2, AHNAK2, AHR, AKR1B1, ALDH1A2, ANP32E, ANPEP, APLP2, ARF4, ARG1, ASAP1, ATP2B1, ATP8B1, AXL, AZIN1, BBOF1, BLVRB, BTG3, C5AR1, CAP2, CCL4,
CCN1, CCN2, CD69, CDC20, CDH1, CHN2, CHST15, CITED2, CLDN10, CLEC2B, CLGN, CLIC1, COG7, COL18A1, COL2A1, COL4A2, COL4A5, COL4A6, COL5A1, COL6A2, COL9A3, COLEC12, COTL1, CPM, CPVL,
CTSC, CTSD, CXCR4, CYTIP, CYTL1, DDIT3, DFFB, DHRS11, DKK3, DLD, DLK1, DNMBP, DUSP1, DUSP11, DUSP5, EDN3, EDNRA, EEF1A2, EFNB2, EGFL6, EIF5A, ELL2, ETV1, F2R, F2RL1,
FABP5, FAM171A1, FAM8A1, FBN1, FCGBP, FECH, FKBP10, FKBP11, FKBP1B, FLNA, FUS, GALC, GANAB, GAS2, GAS6, GCLM, GDF15, GNAS, GOLM1, GPR183, GPX1, HBD, HERPUD1, HIP1, HLX,
HMOX1, HSPA5, HSPB1, IFI27, IFIT1, IFITM2, IFRD2, IGFBP4, IL6ST, IQGAP2, IRS2, ISG15, ITSN1, JMJD1C, JUP, KCNJ2, KLF6, KRT18, KRT7, KRT8, LAMB1, LAPTM4B, LAPTM5, LDHA, LDOC1,
LGALS1, LITAF, LMNA, LRRC37A3, LXN, LY6E, MAB21L2, MAF, MAGEA3, MAGEA6, MAGT1, MAN1C1, MAP1LC3B, MCL1, MCOLN1, MDK, MFAP2, MMP11, MMP9, MSN, MUC16, MUC5AC, MUC5B, MX1, MXRA5,
MYH10, MYOF, NBEA, NID1, NPIPB3, NR4A3, ODC1, OLR1, OSR2, P2RX4, PDGFC, PDGFRB, PDIA3, PDLIM1, PDLIM2, PEG3, PER2, PERP, PHACTR4, PHTF1, PIR, PLA2G2A, PLAC8, PLAGL1, PLD3,
PLEC, PLIN2, PLK2, PLTP, PLVAP, POGLUT2, PPM1A, PPP1R15A, PRELID3B, PRKAR2B, PRMT1, PRNP, PSTPIP2, PTGER4, PTGES, PTP4A1, PTPRN2, PTX3, PUF60, RAMP1, RANBP9, RELN, RGS1, RHOF, RIOK3,
RNF125, RNF144A, RSAD2, RUVBL1, S100P, SAT1, SDHD, SEC31A, SERPINH1, SHC1, SIGLEC1, SLC16A6, SLC22A4, SLC35F2, SLC39A8, SMC1A, SMURF2, SOAT1, SPATS2L, SPON2, SRGN, STK26, STOM, SUB1, TBL1X,
TFAP2C, TFF1, TFPI, TGM2, THBS1, TM4SF1, TMC5, TPBG, TRIM36, TRMT2B, TSPAN4, UBB, VAPA, VASH1, VWF, ZFX, ZNF217, ZNF586, ZSCAN31
